Organism: Homo sapiens
Source: Enrichr library RNAseq Automatic GEO Signatures Human
Set type: genes differentially expressed between conditions of a GEO RNA-seq study

Up-regulated or higher (250):
AARS1, ACO2, ACSL4, ADAM15, ADAM9, ADCY3, ADD2, ALDH1L2, ALDH7A1, ANGPT1, ANKRD11, AP2A1, APEH, APP, ARHGAP21, ATF6B, ATP8A1, B3GAT3, BICD2, BIRC5, BLOC1S6, BTG2, BTG3, C22orf46P, C9orf78,
CACNA2D1, CALR, CASP7, CBX6, CCDC137, CD164, CDC45, CDCA7, CDK14, CEP20, CEP57, CERCAM, CFAP36, CLCN3, CLIP1, COL4A1, CREBL2, CRELD2, CRTAP, CSE1L, CSK, CSTF3, CTTN, CYB561A3, CYB5R5,
DCAF6, DDHD1, DENND5A, DENND6A, DEPDC1, DESI1, DHX37, DNAJC1, DROSHA, DUS1L, E2F1, EEF1D, EIF3F, ELK4, EMC6, ENSA, EPDR1, ERGIC2, ERLIN2, ERO1A, ESYT1, FAM32A, FAM3A, FAM3C, FDPS,
FECH, FGFR3, G3BP2, GAA, GALNT13, GALNT3, GANAB, GINS4, GLA, GNA11, GOLGA2, GOLGA4, GPAA1, GTF2H3, HABP4, HDAC1, HEXB, HGS, HMGN2, HNRNPA1, HS2ST1, HS6ST2, HSP90B1, HTATIP2, ICMT,
IKBIP, INSIG1, ITGAV, ITGB1, KARS1, KAT2A, KDM2A, KDM2B, KIF1C, KLHDC10, KPNA5, LAP3, LARS1, LDLR, LONP1, LONP2, LPCAT1, LRRC8A, MAP3K2, MAPK6, MBNL1, MESD, MFN1, MLEC, MRFAP1,
MRPS25, MRPS34, MTA1, MYB, MYBL1, MYPOP, NACC1, NADSYN1, NAP1L1, NAPEPLD, NDUFS2, NECAP1, NFATC2IP, NFE2L1, NNT, NOLC1, NUDCD3, OGFR, OTUD3, P4HB, PAFAH1B2, PCDH10, PCNX3, PERP, PFKL,
PHACTR2, PHF5A, PIEZO1, PITX1, PLA2G12A, PLEKHB2, PODXL2, POGLUT3, POLR2D, PPP6R2, PRDX4, PRKAA2, PRMT6, PTMA, PURA, RAB12, RAB13, RABL6, RAD23A, RAD54L, RBBP7, RBL1, RBL2, REEP5, RHOB,
RNF123, RNF149, RP6-24A23.6, RPL11, RPL22L1, RPL26L1, RPS6KA4, SETD7, SF3B2, SH3PXD2A, SHCBP1, SHTN1, SIPA1L1, SLC16A9, SLC1A5, SLC30A1, SLC33A1, SLC6A8, SLC8A1, SLC9A6, SMARCE1, SNAI2, SNRPA1, SPRYD3, SREBF1,
STMN1, STX12, STYX, SUMF2, SYNJ2BP, TACC3, TAF15, TAX1BP1, TBC1D10B, TBC1D9, TBC1D9B, TCF19, TCF3, TEX2, THOP1, TIMELESS, TMEM106C, TMEM141, TMEM192, TNFRSF10D, TPM4, TRAF3, TTLL12, TTPAL, TVP23B,
TXNDC12, UBAC1, UBE3A, UBP1, VIM, VOPP1, WBP11, WDR1, ZBTB5, ZBTB7A, ZCCHC3, ZDHHC16, ZDHHC18, ZFP62, ZFP90, ZKSCAN1, ZNF138, ZNF267, ZNF317, ZNF33A, ZNF367, ZNF664, ZNF678, ZNF721, ZW10

Down-regulated or lower (250):
ABCF1, ACSL3, ACVR2B, ADCK2, ADNP, AFMID, AGFG1, AGO2, AK4, AKR1B1, ANKS1A, ANTXR2, ARF4, ARFGAP3, ARID3B, ARMH3, ARPC5, ASPNAT, ATP11A, ATP6V0E2, ATP6V1A, AURKA, BAHCC1, BEND4, BLMH,
BLOC1S5, BRD2, BTBD3, BTBD7, C12orf57, C17orf58, C4orf46, CAB39, CALCOCO2, CBX2, CCDC97, CCND3, CCNJ, CCT3, CDH2, CFAP298, CFL2, CHAMP1, CHORDC1, CHSY1, CIPC, CKS2, CLPB, CMTM3, CNN3,
COA1, CORO1C, CRIM1, CRKL, CSRP2, CTTNBP2NL, DBNDD1, DHCR24, DHX35, DHX38, DNAJA1, DPY19L1, DR1, DYRK2, EIF4E3, EIF4EBP2, EIF4G2, ENTREP3, EPB41L4B, ERAL1, ERI1, ERRFI1, ESYT2, F2RL1, FAM168B,
FAM89B, FBRS, FBXL14, FBXL3, FBXW2, FEN1, FHIP2A, FNIP2, FOXM1, GALNT2, GAREM2, GATA4, GDAP1, GIPC3, GLCCI1, GLO1, GNB1, GOLIM4, GPC4, GREB1, GRWD1, GTF3C2, HIF1A, HIF1AN, HIP1,
HIPK3, HLA-A, HMGB2, HOXC13, HSF1, HSP90AA1, HSP90AB1, HSPA1B, HSPA4L, HSPH1, ILKAP, IPMK, JADE3, JCAD, JPH3, KDM5B, KDM6A, KIAA0232, KIF1A, KSR1, LCLAT1, LEMD3, LIN28B, LINC02693, LMX1B,
LPGAT1, LSM4, LUC7L3, LUZP1, MAGED2, MAML1, MAPK1, MAPKAP1, MARCHF9, MARCKSL1, MAT2B, MCL1, MDM2, MED13, MED20, METAP2, MFN2, MICU1, MID1, MKNK2, MKRN2, MOCS2, MORF4L1, MSI1, MTRR,
MXRA7, MYO6, NAA40, NAV1, NCBP3, NCKAP5L, NEU1, NFATC3, NKIRAS2, NOTCH2, NOTCH3, NPM3, NUP214, NYNRIN, OTUD6B, PAG1, PARP1, PDLIM1, PGF, PHC1, PIP4P1, PKIA, PPM1B, PPP2R1B, PRKAB1,
PRKACB, PRTG, PSEN2, QRICH1, RAB3IP, RABEP1, RBM14, RBM38, RBM39, RBPJ, RCAN1, REPIN1, RETREG3, RMND5A, RNF128, RNF14, RNH1, RNPS1, RPA2, RPL14, RPN2, RPS15, SCAMP3, SCD, SEC23A,
SENP7, SERGEF, SERINC1, SET, SETD5, SLC2A4RG, SLC35A4, SLC4A7, SMAD6, SOCS2, SOX4, SPATA2, SSNA1, STAMBP, STIP1, STX6, TACC1, TAX1BP3, TEF, TMBIM6, TMED7, TMEM123, TNFAIP1, TOM1L2, TOMM20,
TOR1A, TRIM33, TRIM44, TRIM71, TSPYL1, TTC38, TUBB2A, UBE2E3, UBE2R2, UBXN2A, UGDH, UQCR11, USP33, USP46, USP47, VAMP7, VCL, WDFY1, YAP1, ZBTB18, ZDBF2, ZFAND3, ZNF322, ZNF768, ZYX

Set: Shscr Hsf1 Shhsf1 Shctcf GSE155541 2
Study: GSE155541
